Gene list: Doxapram-20 mg/kg in Saline-Rat-Heart-5d
Species: Rattus norvegicus
Database: Enrichr library DrugMatrix
Set type: genes differentially expressed in rat or human cells and tissues after a compound
Resource: https://ntp.niehs.nih.gov/drugmatrix/

Up-regulated or higher (330):
Abcc3, Abcf1, Abi3bp, Abra, Acads, Acly, Acsl1, Acsl4, Acta1, Acta2, Actr10, Adam10, Adamts9, Adamtsl4, Agl, Aifm1, Akr1a1, Amfr, Anp32e, Anxa1, Anxa5, Aoc3, Apoe, Arf4, Arf5,
Arl1, Arrdc2, Atf3, Atp1b3, Atp5f1d, Atp5pb, Baiap2, Bckdk, Bgn, Bpnt1, Bri3, Bsg, Btbd1, Btf3, Bzw1, C17h6orf62-ps1, C1qc, Ca3, Cacna2d1, Calm2, Calm3, Canx, Casq2, Cavin3, Ccdc80,
Ccn2, Ccn3, Ccng1, Ccni, Cd36, Cd48, Cdc42, Cdkn1a, Cdo1, Cebpd, Cidea, Cisd1, Ckm, Clpx, Clu, Cnn1, Col1a1, Col4a5, Col5a1, Col5a3, Col6a1, Copa, Copb2, Cox7a2l, Cox7b,
Cox8b, Cp, Cpd, Cryab, Csrp1, Csrp3, Cstb, Ctbp1, Cycs, Cyp4b1, Dab2ip, Dcn, Dcxr, Ddx27, Dgat2, Dkk3, Dlat, Dnaja2, Dram2, Dstn, Dusp7, Dynll1, Ece1, Echs1, Ednra,
Eif2s1, Eif4ebp1, Eif5, Eln, Emc10, Enc1, F3, Fam107a, Fasn, Fbln5, Fgl2, Fhl1, Fhl2, Fibin, Fitm2, Fkbp1a, Fkbp5, Flna, Furin, G3bp2, Gadd45a, Gask1b, Gda, Gdi2, Gem,
Gfpt2, Glul, Gmpr, Gnb1, Gpx3, Grpel1, Guk1, Hadh, Herpud1, Hipk1, Hmga2, Hnrnpa1, Hnrnpf, Hnrnpk, Hnrnpm, Hprt1, Hspa4, Hspa5, Hspb8, Htra1, Ibsp, Id3, Ifngr1, Ift43, Igfbp3,
Igfbp5, Immt, Itga8, Itgb1, Itm2c, Ivd, Ivns1abp, Kank1, Klf9, Klhl41, Laptm4b, Ldha, Lgals3, Lgals3bp, Lmcd1, LOC120101643, LOC685548, LOC690109, Lrrfip2, Ltbp4, Lum, Lyve1, Macrod1, Man2c1, Manf,
Map2k1, Mfap5, Mfge8, Mfn2, Mgat1, Mgp, Mob4, Mpc1, Mrfap1, Msln, Mthfd2, Mtus1, Mybpc3, Myh11, Nedd4, Nedd8, Nexn, Cbfb, Nnat, Nnt, Npc2, Npm1, Nptxr, Nrbp2, Nudt4,
P4hb, Pde4dip, Pdia3, Pdk4, Pdlim3, Pdlim4, Pdp1, Pebp1, Pfdn5, Pgam1, Pgm5, Pklr, Plat, Plbd2, Pmp22, Pnpla2, Pola2, Postn, Ppfibp1, Ppif, Ppp1cb, Ppp1r3c, Ppp2ca, Prdx4, Prkag2,
Psma1, Ptgfrn, Ptgis, Ptgr1, Pth2r, Puf60, Rab11a, Rab5if, Rab6a, Rack1, Ramp2, Rbbp7, Rbm10, Rbpms, Rcn3, Resf1, Rheb, Rho, Rhoc, Rpl10, Rpl10a, Rpl12, Rpl39, Rps11, Rps20,
Rps6, Rps8, Rpsa, S100a4, Sccpdh, Scn7a, Sdcbp, Sec11a, Sec22b, Selenof, Selenop, Selenow, Serp1, Sert1, Sesn1, Sfrp2, Sgcb, Slc25a4, Slc2a4, Sln, Smad5, Smim14, Snrpb, Snw1, Snx5,
Sorbs2, Sparc, Sparcl1, Spsb1, Srsf11, Srsf5, Stard10, Stat3, Suclg1, Sulf2, Sult1a1, Swi5, Sytl2, Tagln, Taldo1, Tceal9, Tcp1, Tcp11l2, Tfam, Tgfb3, Tgm2, Tmed2, Tmem43, Tnfrsf12a, Tnni3,
Tnni3k, Tpm2, Tpm4, Tppp3, Tprg1l, Tpt1, Tram1, Trim35, Tsc22d1, Tsc22d3, Tspan3, Txndc15, Txnip, Ube2b, Ube2g2, Ucp1, Uso1, Vdac2, Vdac3, Wbp1l, Wbp2, Wdr1, Wdr83os, Wls, Xirp1,
Ybx3, Ythdf3, Ywhah, Zeb1, Zfp330

Down-regulated or lower (270):
Acaa2, Acadl, Acadvl, Acat1, Acot13, Acp6, Actn2, Afg3l2, Auh, Akap17a, Alas1, Ankmy2, Ankrd10, Apln, Apoo, Araf, Arhgap21, Arid2, Arl2bp, Atad1, Atp1b1, Atp5f1a, Atp5mc1, Atp5mc3, Atp5mf,
Atp5po, Baat, Bach1, Banf1, Bckdhb, Btg2, Bzw2, C13h1orf115, C1qbp, C20h6orf136, Carhsp1, Cav1, Ccdc141, Ccnd2, Cd74, Cdc45, Cep85, Chchd3, Chpt1, Cisd3, Clic2, Coa5, Cops4, Cops9, Copz2,
Coq10a, Coq3, Coq7, Cox10, Cox14, Cox5a, Cox6a2, Cpt1b, Crat, Cs, Csde1, Cxxc5, Ddx6, Depp1, Dhrs11, Dlc1, Dmac1, Dmrt2, Dnajc15, Dnlz, Dnpep, Dsp, Dync1i2, Dyrk2, Eci3,
Ehd1, Ehd2, Ephx2, Etfb, Fabp4, Fbxw5, Fh, Fmc1, Folr1, Fos, Fth1, G0s2, Galnt2, Gbe1, Gclm, Gja1, Glod5, Gstp1, Hadhb, Hao2, Hccs, Hdac7, Hdip1, HIAT1, Hrg,
Hspa8, Hspb6, Hspb7, Idh3g, Il16, Inpp5f, Ints13, Irak1, Isyna1, Itgb1bp2, Jam2, Kgd4, Khdc4, Klc2, Kmt2b, Kmt5a, Lamb1, Lamp1, Lamtor2, Ldaf1, Ldhal1, Ldhb, Lgals1, Lias, LOC100910973,
Lrpprc, Luc7l2, Marchf6, Mavs, Mcee, Mcrip2, Mdh1, Mdh2, Med1, Mef2a, Micos10, Mif, Miga2, Mlip, Mmp15, Mrpl32, Mrpl42, Mrps12, Mrps18b, Mrps23, Mrps28, Mrps35, Msl1, Msl2, Myadm,
Myl3, Ndufa10l1, Ndufa3, Ndufa5, Ndufaf3, Ndufaf8, Ndufb7, Ndufb8, Ndufs2, Ndufs6, Ndufs7, Ndufv2, Nfib, Nme2, Ntmt1, Obscn, Ola1, Ostf1, Otud4, Oxa1l, Pabir1, Palm2akap2, Park7, Pcca, Pdk2,
Phlda1, Phldb1, Phospho1, Pkp2, Plbd1, Plec, Pln, Pnrc1, Popdc2, Ppa1, Ppp1r14c, Ppp1r18, Prdx1, Prdx2, Prp2, Psma6, Psmb10, Psmb4, Psmb7, Psmd4, Psme1, Ptcd3, Ptp4a3, Ptpn11, Pts,
Pum2, Pxdn, Pyroxd2, Qki, Rangrf, Rapgef5, Rbmx, Rbpms2, Rere, Retsat, Rexo2, RGD1561181, Rgs5, Rhot1, Rnpep, Rpl29, Rpl32, Rpl35a, Rpl6, Rps10, Rps17, Rps3a, Rrad, Rreb1, Rsrc2,
Rtl8a, Sdhb, Sh3bgr, Shank3, Slc35f5, Slc38a2, Slc4a1ap, Slc6a8, Slco2b1, Smarce1, Smim3, Son, Sorbs1, Spink8, Sptbn1, Dst, Tacr1, Taf4, Tars2, Tcf4, Thap3, Timm10, Tle5, Tmcc2, Tmem256,
Tmem82, Tnfsf12, Tnks2, Tns1, Tomm22, Top1, Tpm1, Trak1, Trim72, Tspan12, Tubb4b, Txlnb, Uqcc2, Uqcrc2, Uqcrh, Urod, Vegfa, Vps51, Zfand6, Zfp219
